Gene list: BRD-K03063480_PF-477736_MCF10A_24_h_3.33_um
Species: Homo sapiens
Database: Harmonizome dataset LINCS L1000 CMAP Signatures of Differentially Expressed Genes for Small Molecules
Set type: small molecule perturbation
Association: gene-small molecule associations by differential expression of gene following small molecule perturbation
Measurement: gene expression by L1000 assay

Increased expression (105):
RPS27L, BLVRB, F2RL1, FAXDC2, LAMP2, H2BC5, GLRX, TFPI, CITED2, S100A9, GPC4, XBP1, SEL1L3, EEF1A2, KRT18, DSE, FOXO4, TFPI2, ATF4, DDB2, YPEL5, GDF15, SLC7A11, SLC2A3, STC2,
MME, CHAC1, KYNU, RGS2, NOTCH1, VCAN, S100P, ABHD4, OGT, GRB10, H2BC12, DNAJB9, TST, THBS2, NR4A2, GPR137B, TPBG, ASNS, LXN, ALCAM, COL21A1, MAPT, H2AC25, TSC22D3, DUSP1,
POLD4, SLC30A1, ORAI3, TIGAR, S100A11, ISG20, ZMAT3, AZGP1, KRT81, CD44, LRP10, PCK2, COL4A5, WDR45, STK38L, FDXR, NRBF2, IFITM2, CARS1, NMRK1, GJA1, LDOC1, SPATA20, CSTA, AREG,
SLC67A1, PDZK1IP1, RAB9A, PRAF2, CLDN10, ALDH2, TRIM22, CDKN1A, TNFRSF10B, NHERF1, EGR2, H2AC6, H2BC12L, EGR1, TNFAIP6, PHGDH, SHMT2, MAN2B1, GSTZ1, PLIN3, FOS, SULF1, RPS6KA2, SELENBP1, SCNN1A,
NTS, 1060P11.3, PSAT1, KRT23, SRGN

Decreased expression (132):
CALD1 STMN2 NEMP1 UBE2S TCEAL9 RFC5 HSPA1A SRSF7 RRM2 PLK1 RFC2 FANCI UNG SPARC TRIP13 ZNF22 CDC45 MIS18A GTSE1 H2BC8 CENPU SPP1 INSM1 MCM6 PBK
TSPYL5 MCM7 PRMT1 ATAD2 TPX2 MCM3 FEN1 RAD51 ZWILCH RPIA MCM4 MCAM TMPO GPNMB CENPA HSPA14 AURKB LPL SMC4 RGS5 FOXM1 ASF1B MCM5 EXO1 GINS1
CDK4 BARD1 RFC4 PODXL MELK RFC3 EZH2 CEP55 NRG1 GNAS HSPD1 HMGB2 MYBL2 CACYBP DUT CCNA2 SYNCRIP ATP1B1 KIF15 ADRB2 NUSAP1 OIP5 POLE2 SLC29A1 MSH2
NCAPG2 LIG1 CCNF MCM10 CHD7 NPY ZWINT LMNB1 NCAPH HELLS SKP2 MCM2 PRC1 KCTD12 BIRC5 KIF18B CD24 SCG2 ITGA6 LBR TMEM97 BRCA1 SNAP25 CDK1 GABBR2
SYCP2 CDC6 ITGB1BP1 DSCC1 GINS2 MAP7 KIF11 CDC25A CTNNAL1 MARCKS MMP12 CCNE2 MSH6 RAD51AP1 MAD2L1 DTL PMP22 NCAPG CADM1 FABP7 FANCG STMN1 UCP2 DHFR NSD2
DDX39A SPARCL1 ANP32E DONSON VRK1 MGP AURKA
